Organism: Homo sapiens
Source: Enrichr library L1000 Kinase and GPCR Perturbations
Set type: genes differentially expressed after knockdown, knockout, mutation or overexpression of the named gene
Resource: https://clue.io/

Up-regulated or higher (300):
AAGAB, ABCA2, ABCC6, ABCD4, ABHD8, ACADVL, ACOX1, ACR, ACSBG1, ADARB2, ADCK2, ADCY9, ADGRB2, ADRB3, AGO4, ANGEL2, ANKMY1, ANKS1B, APAF1, ARFGEF2, ARG2, ASCC1, ASMTL-AS1, ATXN3, B3GAT1,
BAG5, BCL2, BCO1, BEND5, BRS3, CADM4, CAMSAP1, CC2D1A, CCP110, CCR6, CDC27, CDC5L, CDHR2, CDK11A, CDK17, CEBPG, CEP104, CEP135, CEP192, CEP350, CEP41, CEP63, CES1, CFAP70, CHRNA2,
CLASP2, CLCN4, CLEC4E, COQ8A, CPNE6, CREBZF, CROCC, CRTC1, CRYAA, DHDDS, DHRS12, DLX6, DNAH17, DNAH3, DNAJC4, DOC2A, DRC11, DRC4, DTNB, EDEM1, EEF1G, EFR3B, ELK4, ELSPBP1, EPM2A,
EXD2, EZH1, FAM120C, FAM182A, FAM204A, FBXO22, FBXO38, FEM1B, FFAR3, FIP1L1, FKBP4, FRS3, FSCN2, FSTL4, FUBP3, GFM1, GIPR, GJA1, GLE1, GOLGA1, GP5, GPR107, GPR27, H2AC18, H2AX,
HABP4, HAPLN2, HDGFL3, HLCS, HTR3B, HUS1, ICE2, IDH3A, IFT27, IL21, IL23A, KCNC4, KCNIP2, KIAA0509, KIF20B, KIF2A, KIF5C, KIT, KLF17P1, KPNA1, LCMT2, LCOR, LGALS13, LHX5, LOC100287590,
LOC155060, LOC282997, LOC647070, LUC7L2, LY6G5C, LYRM9, MADCAM1, MAG, MAGOH, MAK, MAP2K4, MAP6D1, MAPK1, MAPK8IP1, MC3R, MCF2L-AS1, MECR, MED20, MED27, METTL4, MKRN7P, MLL4, MSH6, MSI1, MSN,
MSRA, MTMR10, MTMR9, MVB12B, N4BP2L2-IT2, NCAPH2, NCKIPSD, NFYA, NGB, NKX2-5, NPY4R, NR6A1, NRF1, NRXN2, NSMCE4A, NUP188, NUP50, NUP88, NYX, OMG, OR1F2P, OR7E19P, OR7E24, PAK1, PAPOLG,
PARP11, PCDHGA11, PCDHGA9, PCIF1, PCNX2, PDE3A, PDE6B, PEG10, PFN1, PHF2, PIK3C3, PIK3R3, PLA2G6, PPM1A, PPP4R4, PRDM10, PREX2, PRKCB, PRSS53, PRUNE1, PVT1, PXDN, QTGAL, RAB11FIP1, RAB33B,
RAD51B, RALGPS1, RASA3, RASGRP2, RBBP9, RBM48, RFC1, RIBC2, RIPPLY3, RNASEH2B, RND3, RNF8, ROBO4, RPL39, RPL9, RPLP1, RPS10, RPS23, RPS24, RPS28, RPS4X, S100A5, SAFB, SBF1, SBNO1,
SCAND2P, SCAPER, SEL1L, SH3GL3, SIPA1L3, SIRT5, SLC18A3, SLC22A17, SLC24A1, SLC25A30, SLC2A4, SLC39A9, SLC4A5, SMARCD1, SNTG2, SNW1, SNX1, SNX29, SPEF1, SPINT3, SSRP1, ST7L, STEAP1, STRN, STXBP3,
STXBP5L, SUZ12, SYF2, SYK, TAS2R13, TAS2R14, TBC1D1, TBKBP1, TGS1, THOC1, TLX1, TLX3, TMC7, TMEM209, TNKS, TPSD1, TPT1, TREM1, TRIM23, TRIM48, TRIP11, TRMO, TTLL1, TTLL5, TUBA8,
TUBGCP3, UCN, URB1, USP29, VIM, VPS13D, VPS45, WIF1, WNT2B, WRNIP1, ZBTB14, ZBTB6, ZC2HC1C, ZCWPW1, ZER1, ZFP64, ZMYND11, ZNF287, ZNF343, ZNF510, ZNF518A, ZNF571, ZNF614, ZNF8, ZNF839

Down-regulated or lower (300):
HSD17B10, RUNX2, TLX2, CCN2, FGF22, EVI5, RPP14, HSD3B1, EIF5A2, RDH8, POLR2J4, HIVEP3, SAMD4A, ESRRB, H2AC15, DISC1, FBP2, GABRG3, LOC100131298, TPT1P8, SGSM3, H4C13, HDLBP, RXFP3, SIGLEC7,
DENND6B, GFER, ZNF280A, PRSS12, CREB3L1, MYOG, PYGO1, IL19, CLPS, TMEM51, PCSK7, NMRK2, GOLGA2, PTPRS, ADAMTSL2, KSR1, OCLM, LFNG, LINC01711, PDHX, SLCO2B1, OR2J2, GNRH2, KREMEN2, GLP1R,
GDF11, RPL35A, BTC, C22orf31, NCR1, ZNF471, MYH15, TEDC2, OPRD1, CACNG1, IFNA6, SLC12A4, ATF7IP, CHRNE, HRC, VSX1, PTCH2, ZNF460, SYDE1, KIAA0408, DKFZP434A062, USP49, EWSR1, HFE, CT55,
FAM76A, MSX2, CCR4, BEAN1, KCNK7, RPS6, GLRA1, CRYGC, TTC38, UBR4, CDC20, CASR, IFNA8, GRK2, SEC24D, RIPOR1, INPPL1, POLG, JPH2, ZNF710, NRDE2, IKZF4, GNL3LP1, AIMP2, TIMM8A,
FOXL1, NPHP1, TSR3, TPI1, CCDC85B, FLCN, MED25, ELL, NF2, CHRNB3, GPATCH4, PTGER1, AZGP1P1, CHRNB4, SUZ12P1, GBX1, KIR2DL1, VEZT, CTRB2, CHRD, CACNA1G, RNF31, GPRIN2, GDF2, SIGLEC1,
BMP8A, CHAT, FBXL18, HLA-DOA, DUSP26, KIAA1654, PSMC3IP, HMGXB3, FAM110D, RAPSN, DDAH1, CLASP1, PLCB3, HUWE1, BORCS8, ASCL2, ITFG2, CNGB3, CRYBA4, METTL13, AGRP, ARR3, TREX2, SCIN, RBPJL,
ASMT, FKBP15, DRD4, SLC9A5, CD68, GGA3, RNF40, NDUFAF5, STX18, NCLN, OPN1SW, FRMD8, KRTAP5-9, KRT38, MT4, NIN, OR7C1, LBX1, ALLC, PTPN18, CCDC82, SLC16A8, CDC25B, PIK3R2, LIMS3,
ATP2A1, LOC100294145, SEC14L4, MGAT1, SLC66A3, LRTM1, ATP2B3, KRT19P2, CDKL5, VPS33A, DRD3, APEX2, CHRNG, USP22, C1orf50, LOC100130741, B4GALT7, MYL7, MYLK3, NME6, CIITA, BTN1A1, PPY2P, ADAMTSL4, GBA1LP,
HAND2, FOXE3, SLC66A1, NAGLU, MGAT5, NUDT7, PLA2G3, ADAMTS13, RASAL2, GP6, NPHS1, SKIL, CSDC2, CRYGA, PCDHA9, KIR2DS5, DNPEP, L2HGDH, SNX29P2, C6orf15, SPATS2L, ASAP3, LMX1B, MYO7A, OR3A2,
TSC2, MRTFA, SLC6A7, RPL10, LENEP, KRTAP5-8, GSK3A, RARA, H3-4, NTN3, GPR32, GALR3, HTR1A, XKR8, CMKLR1, CENPI, TEX12, ACVR1B, GTF3C2, PLEKHH3, ATXN3L, ALOX12B, PRKAG2, OR2S2, CSNK1G1,
UTP20, SPTLC3, ZNF355P, KIR2DL2, HS3ST3B1, FGF20, CACNA1S, ST8SIA2, SH3BP1, TRIM17, GUCA1B, EVX1, PTPN21, TEDAR, PSMB5, MINAR1, ZNF44, MBL1P, CEP152, DHX57, TRBC2, GUCY1A2, XRCC4, EDA, CCN1,
CPA2, RPN1, FGF16, STAT2, TNNT3, LOC100131532, FAM66D, FAM106A, GMIP, GRTP1, SCARB1, FRMPD1, SKAP1, KLHL35, TBL3, HECTD3, TTC23, LRRC75B, PRPH2, TOP3A, GNL3L, STXBP6, NOX5, TFIP11, HEYL

Gene list: TBXA2R knockdown 96h HA1E
